Transcriptome Analysis Fasted Livers GSE101596 1
Mus musculus, Enrichr library RNAseq Automatic GEO Signatures Mouse

Study: GSE101596
Set type: genes differentially expressed between conditions of a GEO RNA-seq study

Up-regulated or higher (249):
Aacs Aadac Abca8a Abcb10 Acaca Acbd4 Acly Acsl3 Adgra3 Adh4 Adh6-ps1 Adra1b Afm Agpat1 Ahcyl2 Akr1c20 Alad Alas2 Als2 Anks4b Aox3 Apol7a Apol9a Apol9b Asb13
Atg4c Atp8b1 B3galnt2 BC024978 C1galt1 Ca3 Cad Casd1 Ccnd1 Cdkl5 Celsr1 Ces1e Ces4a Chac2 Chordc1 Cldn1 Cnot8 Col27a1 Ctnnb1 Cutal Cyb5b Cyb5r3 Cyp1a2 Cyp2c23 Cyp2c40
Cyp2c67 Cyp2d37-ps Cyp2d40 Cyp4f14 Cyp51 Daam1 Dclk3 Dcun1d2 Depdc7 Dio1 Dtx3l Eef2k Elovl6 Enpep Etnk1 F11 Fam47e Fasn Fdft1 Fdps Fkbp4 Frrs1 Gale Gamt Gbp6
Ggcx Ghr Gimap9 Gm42669 Gm45038 Gm4631 Gm8941 Gmppb Gopc Gpr155 Gsta3 Gstm6 Gstt1 Gulo Hars2 Hdhd3 Heatr5a Hes6 Hexim1 Hmgcs1 Homer1 Homer2 Hpgd Hsd3b2 Hsd3b5
Hsph1 Idi1 Idi1-ps1 Igfals Igtp Iigp1 Inhbc Insc Ints2 Ipo8 Irf9 Irgm1 Irgm2 Isg15 Jmjd8 Jpt2 Kctd21 Klhdc7a Lama3 Larp4b Lasp1 Ldah Leap2 Lect2 Lima1
Lin7a Magi3 Gck Marveld1 Mblac2 Met Mis12 Mlec Mlh3 Mmab Mme Mmp15 Mmp19 Mpst Mrps22 Mug2 Mvd Mvk Nabp1 Nat8 Nat8f2 Ncald Ncbp2 Nit2 Nsdhl
Nxpe2 Ociad2 Ola1 Osbpl8 Ostc P4ha1 Paox Paqr7 Parp1 Pcsk9 Pdilt Pdzk1 Phldb2 Pik3r1 Pip4k2b Pkp4 Pnkd Polr3k Ppil1 Ppp1r10 Ppp1r3b Prepl Prr16 Psd3 Rap2a
Rdh11 Rgn Rnf144b Rnf213 Rngtt Rtn4rl1 Rtp3 Rubcn Sc5d Sdr9c7 Selenbp2 Serpina12 Sgsm1 Shfl Slc16a12 Slc16a2 Slc17a3 Slc22a28 Slc22a30 Slc22a7 Gda Slc25a23 Slc25a45 Slc30a10 Slc35b4
Slc40a1 Slco1a1 Smarcal1 Acat2 Sorbs2 Sqle Srd5a1 Srsf1 St6gal1 Stard4 Stat1 Stat2 Stk38l Sult2a8 Svil Svip Tbccd1 Tcaim Tcea3 Thrb Tiam2 Timd2 Tlcd2 Tmcc1 Tmem254
Tmem41b Trim56 Trim65 Trmt1l Trp53 Trp53inp2 Tti1 Txndc5 Uba6 Ube2l6 Ugt2b1 Ulk2 Umad1 Umps Xiap Xkr9 Yipf6 Zbed4 Zbp1 Zfp322a Zfp60 Zfp638 Zfp874b Zhx2

Down-regulated or lower (250):
1810010H24Rik, 2410002F23Rik, 6820431F20Rik, Aass, Abcd4, Adora1, Ahcy, Ahcyl, AIM1, Anapc16, Apoa4, Por, Arid5a, Arih2, Arl2bp, Asl, Ass1, Atad3a, Atf3, Atg16l2, Atg2a, Atl2, AU018091, Bahd1, Bclaf1,
Bnip3, Brap, CAAA01093181.2, Cab39l, Calcoco1, Casp6, Catsper2, Cbx2, Cbx4, Cbx7, Ccdc120, Ccnl1, Cd14, Cdc42ep1, Cdkn1a, Cebpd, Chchd2l2, Chmp2b, Ciart, Cirbp, Cisd1, Cnnm3, Cobll1, Cox7a2l, Crtc2,
Ctsl, Cyp4a32, D16Ertd472e, Dazap1, Dcaf6, Ddit4, Degs1, Dgat1, Dtnbp1, Dyrk2, E030018B13Rik, Ei24, Eif4ebp3, Epn2, Esrra, Erf, Etnppl, Fam110c, Fam117b, Fbxo31, Fgfrl1, Flvcr2, Foxj3, Fus, Fzd5,
Gaa, Gadd45a, Gadd45b, Gfra1, Git1, Gm44973, Gnl1, Gnl2, Golga5, Got1, Gpcpd1, Gpr160, Gpx3, H1f2, H3f3b, Hamp, Hamp2, Hmga1, Hmgb2, Hmox2, Hnrnpdl, Hspb8, Idua, Il22ra1, Inca1,
Insig2, Jade2, Josd1, Kcnk5, Klf6, Klf9, Klhdc2, Ktn1, Lemd2, Lepr, Lpin3, Lrp10, Luzp1, Map1lc3b, Map3k6, Map4k4, Mapkapk2, Marchf7, Mat2b, Mbip, Micall1, Midn, Mknk2, Mllt6, Mlxip,
Msrb3, Mt1, Mt2, Myh14, Nhsl3, Nlrp12, Nnmt, Nop53, Sf1, Nrip1, Nsmce4a, Nudt18, Nudt4, Orc2, P2ry2, Pald1, Pcdh1, Pdgfra, Per1, Phf13, Pim3, Pla2g12a, Plekhm2, Pnpla2, Pold4,
Ppp2cb, Ppp2r1a, Pros1, Psmd9, Rasl10b, Rassf1, Rbm17, Rbm3, Rbms1, Rbpms, Rchy1, Rcn2, Reps1, Retreg1, Rhbdf1, Rnf125, Rnf138, Rnf144a, Rnf149, Rnf4, Rogdi, RP23-234F23.1, RP24-560O24.2, Rps6ka4, Rsl1d1,
Rusc1, Rxrb, Samd4b, Sat1, Sbds, Sco2, Sdsl, Sesn2, Setdb2, Sh2b1, Sh2b3, Siah1a, Slc20a1, Slc25a12, Slc25a22, Slc25a28, Slc25a42, Slc25a47, Slc37a4, Slc38a6, Slc41a3, Slc43a3, Slc66a1, Slc7a2, Slc8b1,
Slco1a4, Socs7, Sorbs3, Sowahb, Srrm4, Ssh1, Stk11ip, Stk24, Stk25, Suco, Sun2, Tab3, Taf1d, Tbc1d15, Tbc1d22a, Tbc1d8, Tgfbr2, Tiparp, Tlk2, Tm4sf4, Tmco4, Tmem201, Tmem203, Tmem62, Tmem82,
Tmtc2, Tns2, Tomm40, Tprn, Treh, Trib3, Tymp, Ubxn1, Urgcp, Wasf2, Wbp1l, Wipi1, Wnt11, Wwp2, Xpa, Ypel3, Zbtb39, Zdhhc20, Zfand6, Zfas1, Zfp472, Zfp622, Zfp68, Zfp746, Zkscan17
